Gene list: BRD-A19500257_geldanamycin_ASC_24.0_h_10.0_um
Species: Homo sapiens
Database: Harmonizome dataset LINCS L1000 CMAP Signatures of Differentially Expressed Genes for Small Molecules
Set type: small molecule perturbation
Association: gene-small molecule associations by differential expression of gene following small molecule perturbation
Measurement: gene expression by L1000 assay

Increased expression (324):
CRABP2, DNAJA1, DNAJB1, SLC2A3, KIT, PDCD4, RPS6KA5, NINL, CLCA2, CD14, CCNB1IP1, PKIG, GALC, ARL6IP5, SERPINF1, IL2RB, PLD3, FAP, OSR2, CTDSP2, CCL2, GPR37, TOP2A, ADAMTS5, NFAT5,
SERINC3, 1060P11.3, LOC100272216, ATP2A3, IGF1R, S100A7, KRT18, RARRES1, CLU, ACP5, RNF144A, FKBP1B, TPP1, MARCKS, NFIB, PSAP, HERC5, LXN, SMPDL3A, ADAM28, MAST4, COL14A1, ABHD4, FBN1, TRIM22,
FUCA1, LGMN, CCL5, SPARCL1, ENC1, UBE2C, HMGCS1, DHX40, ATP9A, CCL4, SOD2, IL1B, TCF4, BASP1, SPON2, DST, CA11, NUCB2, H2BC8, RBP1, FERMT2, HSPA8, AFF1, CYP26B1, TSPAN6,
YPEL5, FAXDC2, PLA2G2A, GZMA, DDB2, ST6GALNAC5, MN1, ATF7IP, C1orf115, GAB2, GABARAP, IGFBP5, ENPP2, TGFB3, CA2, GABARAPL1, TCEA2, PLA2G15, CCNG2, IQGAP2, XIST, SERPINB3, TFDP2, ABCA1, CCL8,
SPOCK1, SST, CALCOCO1, NR4A2, PRKACB, COLEC12, VWF, RASGRP1, EIF5A, RGS5, NPC2, COL5A2, HNMT, AKR1C1, TMEM97, PLXNB2, GAS1, ABCA8, GPNMB, SLC2A10, SAT1, MEIS1, RPS11, TUSC3, CPA3,
BAD, ATG14, H1-2, HOXB2, SLC11A2, DHRS3, FCGRT, H2AC8, CEACAM6, HSPD1, EFEMP1, VCAM1, CDK19, FAM13B, HBP1, MXI1, ANXA1, SC5D, KLHL24, PBX1, SEL1L3, SSBP2, DLK1, GEM, MYL6B,
ANGPTL2, HSD17B6, TNFRSF10B, PERP, PALLD, SQSTM1, IGL, FEZ1, MMP9, C1R, AHCY, TACSTD2, H2BC12, NXN, NNT, C1S, SELENOP, H3C10, N4BP2L1, ZNF91, CPB1, CSGALNACT1, UGCG, LAMA4, EFHD1,
LYZ, H2AC6, PHF21A, GSN, CTSF, CLIP3, COQ8A, PLA2G4C, HPGD, HSPH1, COL6A1, C1orf54, WDTC1, CBR3, LMO3, RALGDS, OLFML3, CX3CR1, ANKMY2, H2BC12L, PPL, COL4A5, FBLN1, ST3GAL5, FNBP1,
PLPP1, MFAP5, XCL1, PDPN, PDGFRL, CLCA4, SGCE, ZSCAN31, ELOVL6, STOM, PNRC1, ADD3, HBB, HSP90AB1, CPE, PRSS23, CCNB2, TRPS1, CD99, HSP90B1, PTGIS, CLEC2B, TMT1A, GULP1, LAMP2,
CTSK, CBLB, COL15A1, CRYAB, LITAF, MMP14, MBOAT7, TRAC, TRANK1, SNCAIP, LPIN1, CYBRD1, RAD9A, LIMA1, SDC2, CCNG1, SCPEP1, CXCL13, MYBPC1, PTGS1, GLT8D2, IGF2R, SFRP1, MTUS1, GUCY1A1,
UBE4B, RNASE1, GUCY1B1, THBS4, FTH1, CDC25B, GLUL, ARFIP2, SCUBE2, MAP7, AKR1C2, CCL18, TNFRSF21, TRD, ST18, TUBB2A, NIBAN1, KLHDC2, H2BC21, COL1A1, GZMB, HSPA6, CLSTN1, CXCL9, TRDV3,
H2BC4, SYT1, TUFT1, JUP, ABL1, ASPN, CAMK2N1, EXPH5, PLTP, GPRC5B, RAB25, MAN2A1, DAB2, HOXD1, HSPA1A, FOXO4, HLA-DQA1, SLC24A3, DPT, BAZ2B, DMD, CEP70, AKR1B1, SOX4, AKR1B10,
CTSZ, TCF7L2, FHL1, HMGCR, MFAP2, CFB, PLEKHA5, ARHGEF3, SFRP4, ACKR3, AGL, ULK1, SVIL, WEE1, SLC26A3, DCTD, OSER1, HECA, OLFML2A, PEG10, DRAM1, DES, PBXIP1, APOD

Decreased expression (315):
POP5, NOP16, BIK, PYCR1, RNF128, VCAN, ZBTB16, FOSL1, ADCY1, ABCE1, SPRY4, GALE, HNRNPAB, NPTX2, DNAJC12, NOL3, DDX21, MGLL, C7, NIP7, AARS1, ME1, RGS1, ARHGDIA, HPCAL1,
PDE4B, EBNA1BP2, NRIP1, RFC2, PRR7, PLEC, ARHGDIB, RNF167, NDUFAF3, KDM5D, APOLD1, SLC39A8, DHFR, NBN, PDE8B, TARBP1, ENO1, TM4SF1, CCND3, POLR1G, DIO1, PFKFB3, PCOLCE2, TIMM17A, HP,
KRT14, EIF4EBP1, IGFBP2, SRM, PAICS, EEF1A2, PIP, HOPX, TGFBR2, SLC7A1, SLC16A6, LPL, PUS7, TAGLN2, RHOC, KYNU, DEGS1, VDAC1, PTX3, SNAPC1, CHST15, IL1R2, BTG1, JPT1, NRN1,
ANXA5, ADO, BCAT1, ASNS, ANP32E, MRPS16, ELL2, PPARG, NIT1, CALM1, MTERF3, TSPAN8, CCND1, TCL1A, SRGN, EREG, TESC, TYRP1, PHLDA2, SERPINE1, DDIT4, SYNE2, YWHAB, MARCKSL1, AIMP2,
KLF6, DDX3Y, THBS1, GNG11, CLTB, MPC2, GUSBP3, HK2, SERTAD2, ASAP1, PXMP2, SFTPC, TLR2, TTC19, LAGE3, LGR5, FKBP5, CNDP2, CCDC85B, LRRFIP1, GAL, COMP, TFRC, KRT10, FXYD2,
FAM216A, CHSY1, CSTA, IRS2, CHL1, BNIP3, PLSCR1, NDNF, MRPL57, PNP, HSPA12A, SERPINA1, SNAI2, CA12, SCARB1, GRB14, MYC, PDSS1, LMNA, SERPINE2, PDLIM5, DCPH1, ESR1, TFAP2B, ASL,
FTSJ1, MAP2K1, CTPS1, FH, CBFB, TFF1, CYB5A, HK1, ALDOC, STEAP1, ID1, RBP4, IFRD2, MTHFD2, EGLN3, GADD45B, ASPH, PUS1, PSMG1, MRTO4, GFPT1, MMP7, KLF2, S100A11, SLC4A4,
F3, ALDH1A1, TSPAN7, G3BP1, KRT23, TF, CYTL1, L1CAM, LAMB1, WARS1, PLCB3, NME1, NTS, CD36, LRP8, RFTN1, ZFP36, ARL4A, ADIPOQ, SOX9, SLC7A11, PGK1, XBP1, SFTPD, NEFL,
CDC42, NPM3, PRPF4, FABP5, G0S2, CD24, SULT1C2, AREG, LEF1, SORL1, NFIL3, SHMT2, TXNL4A, INAVA, SDF2L1, GLRX, DUSP5, INHBA, RGS4, NEDD9, BLVRB, PRKCA, PSME3, SFTPB, TNFRSF12A,
GRPEL1, ACLY, IKBKE, PDK4, MSLN, DMAC2L, TIMP4, FOLR1, PDZK1, ITGA6, PRPS1, AK4, EGR3, OAS3, SLC16A3, MUC16, CRIP1, GALNT2, PCDH9, DUSP7, SLCO4A1, SLC2A6, IRAK1, CHAC1, DUSP4,
PSAT1, MLF1, KRCC1, PIP5K1B, PPIF, CYP4B1, CHFR, GTF3A, SRPX, SLC25A32, TSPAN3, DKC1, KCNJ16, METRN, TSC22D3, S100P, MALL, DUSP6, SOX11, STC2, SMARCD2, PRSS2, MYCBP2, PHLDA1, ALOX5,
FARSA, RHOBTB3, FLG, SKIC8, POLE2, RUVBL1, NOC3L, SCGB2A1, TCN1, BCL6, MET, COL9A3, IGHM, NDRG1, TLCD3A, PFKP, IFI16, YBX1, UBE2G2, ACACB, TIPARP, TRAPPC4, UTP14A, RRS1, DMBT1,
EIF1AY, PLAT, TOX3, TUBG1, RPS4Y1, ANXA6, KLF4, SPRY2, AMDHD2, EMP1, RAMP1, THBD, GPX2, NTRK2, TFF3
